Organism: Homo sapiens
Source: Harmonizome dataset Carcinogenome Chemical Perturbation Carcinogenicity Signatures
Set type: small molecule perturbation
Association: gene-small molecule perturbation associations by differential expression of gene following small molecule perturbation
Measurement: gene expression by L1000 assay

Increased expression (24):
PPARG, SQOR, SATB1, P4HTM, ANO1, CARMIL1, DENND2D, ABHD6, SSBP2, NUDT9, CTSL, AGL, PACSIN3, ADAT1, VPS28, NSDHL, E2F2, CYCS, GPER1, PRR15L, GATA3, NOSIP, ABCC5, HLA-DMA

Decreased expression (18):
CCNB2 PPP2R3C CCDC86 LDHD NUP93 MAP4K4 C2CD5 YME1L1 PKIG ITGAE DERA TLCD3A EXT1 PEG10 ERI3 PAK1IP1 FGF17 MALT1

Gene set: CRCGN013_HEPG2_24H:P06
disulfiram 1.25 um perturbation at 24 h in HEPG2 (Carcinogenome)
